Organism: Homo sapiens
Source: Enrichr library Sciplex Drug Perturbation Signatures 2025
Set type: genes differentially expressed after treatment with a drug or compound
Resource: https://jaspar.elixir.no/

Up-regulated or higher (500):
ABCA12, ABL2, ABLIM1, ABTB2, ACADVL, ACER2, ACSL3, ACTN1, ADAM9, ADGRG6, AEN, AFF4, AGR2, AHNAK2, AK1, AKAP12, AKAP13, AKAP9, AKR1B1, ALCAM, ALDH3A1, ALDH3B1, ANKLE2, ANKRA2, ANKRD1,
ANLN, ANXA1, AP1S3, AP2B1, APAF1, APOBEC3C, APP, AREG, ARHGAP42, ARID4A, ARIH1, ARL4C, ARL5B, ARPC2, ASCC3, ASTN2, ATAD1, ATAD2, ATF3, AURKA, AXL, BAX, BAZ1A, BAZ2A, BAZ2B,
BBC3, BCL2L1, BDP1, BLOC1S2, BMS1, BRCA1, BRCA2, BRD4, BTG1, BTG2, C2CD3, CADM1, CALD1, CALM1, CALM2, CANX, CAPN2, CAPNS1, CASK, CAV1, CCDC47, CCNI, CCNT1, CCT5, CCT7,
CD109, CD151, CD81, CDC50A, CDK5RAP2, CDK6, CDPF1, CEACAM1, CENPB, CENPE, CENPF, CENPP, CEP350, CEP95, CFLAR, CHCHD3, CHD3, CHD8, CHD9, CLDN1, CLIP1, COL4A5, COL4A6, COPA, CORO1C,
COX6A1, CPNE8, CRIM1, CSGALNACT1, CSNK1G1, CSPP1, CTNNAL1, CYFIP2, CYP20A1, DCBLD2, DDB2, DDIT3, DDX10, DDX27, DDX56, DDX6, DIAPH1, DIAPH3, DKK1, DLG5, DMWD, DNAJC1, DNAJC22, DNMBP, DOCK4,
DOCK5, DRAM1, DSCAM, DSPP, DST, DUSP16, DYNC1H1, E2F3, E2F7, EBF1, EDA2R, EEA1, EEF1D, EFNA5, EGFR, EIF2S2, EIF3A, EIF3H, EIF5, ELF3, ELL2, ENO1, EPAS1, EPRS1, EPS8,
EPS8L2, EREG, ESF1, ESYT2, EXT1, FAM53C, FANCI, FAT1, FBN2, FBXL5, FBXO22, FDXR, FHL2, FOSL1, FOXJ3, FRMD5, FRS2, FSTL4, GADD45A, GALNT10, GALNT15, GAPDH, GCC2, GCNT3, GDE1,
GDF15, GJA1, GNAS, GOLGA2, GOLGA4, GOLGB1, GPC1, GPHN, GSK3B, GTPBP4, GXYLT1, H3-3B, HACD3, HADHA, HELZ, HERC4, HKDC1, HMGCS1, HSD17B12, HSP90AA1, HSP90B1, HSPA4L, HSPA5, HSPA9, HSPH1,
ID3, IER3, IFT43, IGF1R, IGF2BP2, IGFBP4, IKBIP, IKBKB, IL18, IL6R, IQGAP1, IRF2BP2, ITFG1, ITGA2, ITGA6, JAK1, JMJD1C, JPT1, JPT2, JUN, KCNH8, KDM5A, KDM6B, KIDINS220, KIF18A,
KIF20B, KIF21A, KLF6, KMT2A, KMT2C, KPNB1, KRR1, KRT18, KRT7, KRT81, LAMB1, LAMC1, LCOR, LDHB, LMNA, LMO7, LRIF1, LRP10, LTBP1, LURAP1L, MACF1, MAFK, MAP1B, MAP4K3, MAP4K4,
MAP4K5, MAP7, MARCHF4, MARK2, MAST4, MBNL1, MCFD2, MCL1, MCTP1, MDM2, METTL8, MGME1, MICAL2, MICALL1, MIS18BP1, MITF, MKI67, MLLT3, MON2, MORC4, MSI2, MTHFD1L, MUSK, MYO1B, MYO1E,
MYOF, N4BP2L2, NAA50, NCEH1, NEBL, NEDD4, NEDD9, NFKBIB, NHS, NME1, NONO, NOPCHAP1, NPAS2, NR3C1, NRG1, NRIP1, NSUN6, NTN4, NUCKS1, NUMA1, ODR4, OGFOD1, ORAI2, P4HB, PA2G4,
PALLD, PAPPA, PAWR, PCNA, PCNX1, PELP1, PFKFB4, PFKP, PHIP, PHLDA3, PHPT1, PKM, PKN2, PLCXD2, PLEKHB2, PLK2, PLXNB2, POLH, POLK, POLR1A, PPFIBP1, PPIG, PPM1D, PPP1R12A, PPP1R15A,
PPP1R15B, PPP2R2A, PPP3CA, PREPL, PRG2, PRICKLE2, PRNP, PRPF40A, PRR11, PRRC2C, PRSS23, PSME4, PTEN, PTGES2, PTGS2, PTP4A1, PTPN14, PTPRK, RAB33B, RACK1, RASAL2, RASEF, RBCK1, RBM15, RBMS1,
RCN1, RDH11, RDX, RESF1, REST, RETSAT, REV3L, REXO2, RFWD3, RHCG, RNF103-CHMP3, RPL18, RPL27A, RPLP0, RPN2, RPS19, RPS23, RPS27L, RPS3, RPS4X, RPS9, RRM1, RRM2B, RRP12, RTN4,
RUNX1, S100A10, S100A4, S100A6, SACK1H, SACS, SAMD4A, SCAF1, SCAF11, SCMH1, SCRN1, SDC1, SEC31A, SEC61A1, SEMA3C, SERPINE1, SERPINE2, SERTAD1, SESN2, SFMBT2, SGMS1, SH3D19, SH3KBP1, SHROOM3, SINHCAF,
SLC30A1, SLC35E3, SLC38A1, SLC3A2, SLC7A1, SLC9A1, SLK, SLTM, SMAD3, SMARCA2, SMC4, SMOC1, SNW1, SOCS4, SON, SPAG1, SPATS2L, SPECC1, SPTBN1, SRBD1, SRGAP1, SSH2, SSRP1, STAT3, STK17A,
STOM, STON2, SULF2, SUSD6, SWAP70, SYNE1, SYT1, SYTL2, TAF3, TANC1, TASOR2, TBK1, TEAD1, TENT5A, TET2, TFPI, TGFB2, TGFBR1, THOC2, TIGAR, TM4SF1, TM7SF3, TMBIM6, TMEM123, TMEM131,
TMEM87A, TNFAIP8, TNFRSF10A, TNFRSF10B, TNFRSF10D, TNFRSF12A, TNKS, TNPO1, TNS4, TOP1, TOP2A, TP53I3, TPR, TPX2, TRAM1, TRIM28, TRIML2, TRIO, TRIP11, TSC22D2, TSG101, TUBB4B, TUFM, TUT7, TYMS,
UACA, UBC, UBXN7, USP15, USP53, VCP, VGLL3, VIM, VPS13C, VPS35, WDR43, WDR59, WWC1, XPC, XRCC5, YBX3, YME1L1, YWHAB, ZBTB20, ZBTB38, ZFAND3, ZNF281, ZNF644, ZNFX1, ZSWIM6

Down-regulated or lower (500):
FBXO17, MPRIP, LARP1, TNFRSF1A, YIPF4, NEO1, ANKH, ETV6, ANXA4, MAP3K2, PTPRG, RBBP8, IQGAP2, MCU, TCF7L2, PRKAA1, LUC7L, CCSER2, GABRB3, PTK2, CPLX2, GNB1, PPP1R21, FOXP1, USP34,
IGSF11, ANAPC5, DCAF6, SETD5, CEP170, OPHN1, ANXA2, PDE10A, NTRK3, PDXK, ITGB1, ST3GAL2, ARB2A, SBF2, RHOT1, STK38, FTL, PATJ, SLC25A37, NIN, PPM1H, PRKCA, ZFP36L2, FN1, GSR,
ALDH1A1, CNKSR3, MSH3, RHOA, TTC28, KIAA1549, SMYD3, P3H4, SEPTIN11, THSD7A, LDLRAD4, TMEM164, GPC6, ATP2A2, LLGL2, GPX2, ZNRF1, IMMP2L, RPLP1, PRRC2B, DNAJC7, ST3GAL5, RHOBTB1, ELF2, EXOC6B,
CUX1, RORA, SPTLC2, MYO19, RERE, CTBP2, OSBPL10, HECTD4, PTPRA, LRP8, NBEAL1, FAM168A, FADS2, CHD4, PTMS, KANK1, PDGFD, SCD, CNKSR2, ZMAT4, NCOA3, UBE2K, ABCC3, RNF43, ARHGAP26,
DNM1, IMPA2, CNTNAP3B, HIPK2, ATG10, SMARCC1, EHBP1, NFIA, AKR1C1, STAU2, PPP2R5E, CAPZA1, FTO, FAU, FRMD3, CATSPERB, DAPK1, SIPA1L3, MTDH, FLNB, ARHGAP21, PRPF40B, CMTM8, RNASE12, UGDH,
PTPRJ, AVPI1, PLA2R1, CMIP, TBL1X, LPGAT1, PTGR1, PPP6R3, PLEC, AGFG1, EPB41L1, POGZ, TP63, LPP, SH3PXD2A, CRTC3, ANKRD27, DIAPH2, SESTD1, ARHGEF3, ST8SIA4, UBE2R2, VPS54, RALGAPA2, UBL4A,
KDM3B, TMPRSS4, RBM6, HECW1, DHCR7, LAMA5, RREB1, FANCA, TACC2, THSD4, AKR1C2, NPLOC4, YWHAQ, ASXL1, SETBP1, DGKG, MTUS1, RAB10, DFFA, PACS1, PDE8A, RAPH1, HGD, ARL15, ZFX,
PIR, FBXL17, ZNF280D, SLC2A13, UTRN, INSR, ZNF609, GTF2IRD1, RCOR3, CACNA2D1, TNRC18, SLC45A4, SPACA6, MAML3, EVA1C, ATP2B1, MLLT10, TP53, SIN3A, SPATS2, ATRN, ARHGEF28, SUMF1, SPIDR, KLF13,
FAM107B, TANGO6, HM13, PCYOX1, XPO1, DIS3L, CRK, NHSL1, RNF145, ATP9A, VMP1, WWTR1, SMIM14, LARP4B, PRKCE, SHANK2, SEPTIN9, RBM47, NR6A1, FOXK2, GCLC, NECTIN2, ST6GAL2, RAD9A, SYNE2,
ADAM10, PTPN12, TXNRD1, LGR4, UBE4B, TFG, GRAMD1A, PRELID2, NINL, ANO10, MAP3K5, AGAP1, SLC6A6, MYLK, KIAA0232, DCAF1, PHC3, TMTC2, B4GALT1, BCAS1, FRAS1, TALDO1, SIPA1L1, FAF2, MGAT5,
BCAS3, THRB, RNF38, SEC23A, GNPDA1, SMAD2, FUS, MGST1, GMDS, SLC12A2, SUPT16H, MAP4, KIF13A, ACTG1, NAMPT, PARD3B, DNAAF9, USP25, CA12, AKT3, PLA2G4A, MVP, ARID2, CSTPP1, TRAPPC9,
NRCAM, BRI3BP, IDH1, FHIT, SOS1, AOPEP, PHLPP1, HNF1A, PCDHB16, BMPR1A, MRPL13, CPLANE1, NUMB, PDS5A, CNTNAP3, NRP1, DPYSL2, CRLF3, BSG, TBL1XR1, BMPR1B, PRTG, ACLY, TBCK, MORF4L1,
ICE1, GRAMD1B, CAMK2D, CP, PLD3, ZCCHC7, SRSF4, RPTOR, ASAP2, MICU1, CBFB, POU2F1, TRERF1, SLC25A2, TPD52L1, SREBF2, EEIG1, HOOK3, TBC1D8, STIM1, CDC42BPA, PBX1, TFDP2, TJP1, ZC3HAV1,
SCN9A, DTNB, UBE2Z, TMCC1, CLOCK, AKR1B10, UBE2E2, ACACA, RBFOX3, CYP24A1, RAD51B, NOP58, HIF1A, TRIM16, MED13L, RPL26, VTI1A, TOP6BL, ARHGAP35, NR2F2, EXOC6, CNNM2, SLC23A1, FANCC, LRBA,
TGFBR2, NR4A1, SLC22A3, ABCC2, TNRC6B, LRP1B, DENND1A, ZRANB3, NPEPPS, PRKCSH, ZNF652, KIAA0319, TSPAN14, PARN, KIFC3, DIS3L2, PIAS1, UNC13B, DAG1, PLCB1, INPP4B, TNS3, MUC5B, AGPAT3, LRRK2,
RCOR1, NT5C2, ABCC4, TSEN2, EML4, JUP, NCOA6, TSC22D1, TRAF3, LRP6, FAM222B, TLK1, NFATC2IP, AHCYL2, PDLIM5, NQO1, GPCPD1, FBXL20, CNTN1, MAP3K14, RHPN2, ZFHX3, MEGF9, LSM14A, PITPNA,
CCND3, PARD3, SLC7A5, RNF213, STAU1, PDE4D, DGKD, PHGDH, MYO10, CACNA1D, NEK9, TAOK1, COP1, XPO7, PDE4B, ZNF33A, BPTF, LRRFIP1, NBEA, FLNA, TBX18, ERC2, GCLM, DCDC2, VKORC1L1,
HIP1, DENND5B, ABCC1, CPNE4, MKLN1, GALM, AVL9, AGO3, ABL1, STX8, TMEM41B, CLIP2, CLPTM1, TPM4, DAD1, PDE3A, LRCH3, SETD2, AP2A2, EEF2K, ZNRF3, TMSB10, SNX14, RABGAP1L, ANXA8L1,
G3BP1, PDSS2, PIK3CB, PMEPA1, ACTN4, PPCDC, CAMK2G, FAM20B, MYADM, NFIB, PDE7A, WWOX, SBNO1, HMGB1, ATE1, BABAM2, ADCY9, CTSD, WDR35, VPS72, GPD2, SLC7A11, GLI2, MYO18A, STK39,
ATP8B1, NLN, GCNT2, MBTD1, CPPED1, PCED1B, PLCH1, ATXN1, NFAT5, NCOA1, STK24, ELMO1, TXN2, WDPCP, MACROD2, FARP2, TBC1D14, VPS13B, VPS35L, ZFP64, ASPH, SGCD, PCDH9, LIMCH1, FBXO11

Set: A549 RALTITREXED 10UM 24H
